Gene set: BRD-K40432489
Species: Homo sapiens
Database: Harmonizome dataset LINCS L1000 CMAP Chemical Perturbation Consensus Signatures
Set type: small molecule perturbation
Association: gene-small molecule associations by differential expression of gene following small molecule perturbation
Measurement: gene expression by L1000 assay

Increased expression (412):
DGKE TAT SEMG1 NONO DDX17 RPS6KA6 ZNF214 TAF7L MGAM RARS2 PHKA1 ZNF492 ZNF571 SEC14L1P1 IFNA5 TAS2R8 DCAF17 LINC01278 ZNF471 SLC16A2 PTGES3 KCNV2 CEP97 HRH4 LCOR
CMKLR2 MAGIX B3GALT1 SEMG2 ZNF675 TMEM147-AS1 ADAM7 POU2F3 ZNF480 HEXA-AS1 ZNF41 UTF1 ZNF674 SPECC1L KLF8 KRTAP9-9 TRPC5 SMAD9 HS3ST3B1 GPX5 PITPNB TLL1 OPRM1 FGF12 HNRNPH1
ZFP69B IFNA2 ADAMTS20 CDY1 MPL TCP10L3 EDDM3B ZBTB3 SYCE1L MINAR1 NUP62CL RASA1 CABIN1 NR2C2 MCF2L2 MAP3K7CL PDE12 STARD5 ALDH3B2 MCHR1 CD4 H2BC17 ZSCAN9 GDI2 VPS50
UBE2G1 ZKSCAN8 DMP1 PTPRF MUC7 CRYBA1 AFAP1 MED12 RGS4 KRTAP4-7 PPBPP2 MGAT4C FOXE1 HCN4 H2BC14 RFPL1 KIF4A ASB8 VENTXP1 SLC12A6 PTTG2 ARHGAP25 OR2B6 SBSPON H1-5
AGBL3 HNRNPU HNRNPA3P1 LRRTM4 ZNF407 GREM1 TULP2 ANKH TUBG2 ZNF23 PUM2 MID2 AZGP1P1 ZNF204P TBX5 SLC4A10 CPSF7 NCOR1 UFC1 ZNF80 GABRA4 PDE6C MAGEB1 FBXO4 KCNJ10
EIF3L ZNF780B DDX5 PPEF2 TUG1 PCYT1B LHCGR EDDM3A GLOD4 SLC22A3 DHFRP3 POLDIP3 KCNV1 GYS2 PDC HMGN1 TAS2R3 TSHR MAGEA4 CDON ZFP2 SETMAR KNL1 PHF14 MAN1C1
CYP39A1 COL19A1 PTPRK MTMR8 CLSTN2 PMCHL1 KRT32 TAF1B FAM135A PTPN13 CEP152 PHOX2A PCBP2 PWAR5 ASCL2 MMP20 DAZL TMEM39B BUB3 RUNX2 SCUBE3 CCNI CLCA3P DENND4A SCN8A
ZNF442 AMELX FCN2 SON THAP9 ASB1 KIAA0408 SEC14L4 UTS2 IGHMBP2 STAG3L4 ZNF146 PPP1R11 DIAPH3 REPS2 TPTE GPR25 ZNF573 FCGR1A PIN4 MYRIP ADAM22 GTF2H2B DGCR8 PSORS1C1
SPO11 HTN3 MAGEC3 MORF4L2 SCN9A HBS1L GNAT3 HAUS6 GSE1 BAZ1B CYP3A43 ZNF180 ZNF287 ADD2 EPB41L5 MTMR7 GTPBP10 RFNG ATAD5 EPHA5 RABIF ZNF235 AQR MMP27 CHRNB4
SMR3B IL17A MTRF1L CFAP68 USH2A IFNA1 SUV39H2 ZNF750 WDR6 SLC5A12 ABCC8 TRA2B PGK1 FAM13C EPB41L4A MTREX ZNF227 SORCS3 C9 APOF CEP295 RNF17 SBNO1 SMAD5-AS1 KCNH1
DSP ANKEF1 TNP2 ZNF638 NDUFA2 ANKRD55 KRTAP1-3 CTAGE11P RAB9BP1 ZFX MARS1 ST8SIA2 PRPF8 DHX16 ZSCAN12 KCTD15 DNASE2B LAMA3 MBL2 GLRA1 H4C7 FOXM1 TLN1 NEU3 KIF15
RIC3 POU1F1 CCDC93 ZNF141 USP27X CYP2B6 VOPP1 GLRA3 DLG3 ZNF614 PLEKHA2 HNRNPA2B1 DNAJA1 PTMA FAM169A SLCO1B3 TOPORS ZNF682 PRCC ARNT2 CACNA2D1 PAX4 CCDC121 TESK1 NEUROD4
ZNF280D GABRR1 HECW1 GDF3 CETP TSPAN2 PBOV1 ZNF223 CFP NRDE2 MORC3 LPA SOX30 DPEP2 BPESC1 RREB1 B3GALT2 ZNF84 TCN2 HTN1 SF3A1 SMC6 RBFOX2 DRG1 AKR1D1
PPIL2 IFNA8 ZNF518A ARL15 DRD3 IFNA16 LINC00474 CBX5 CPEB3 DNAJC28 UNG GRIK3 L1TD1 ZNF280B TAPBP GS1-600G8.3 GCM2 OR2J3 FERMT1 PJA1 GEMIN4 ZFP37 SLC8A1 POU4F3 CNOT9
TRMT5 TEX15 ZNF208 EMC1 PRMT8 PRPF3 SYNCRIP RBM6 GRID2 P2RY1 RPL6 REST DCAF8 HCRTR1 PRR16 BCOR ZNF302 FAM234B ST8SIA3 ANO1 MAGI2 ZNF549 UBA1 TRIM45 SETD4
HMGN5 EP400 SAGE1 PLK4 SRRD MED13L ATXN3L ZNF81 ZNF107 ACKR5 SLC25A42 NMU SEMA7A CCNK GABRA3 PIP CASC3 MANBA FAM20B WNT5B ZNF234 ZNF254 ALDH9A1 NUCLEOLIN FOXH1
PAN2 DOT1L TPP1 IL12B MRM3 NPHP1 BRINP1 LIN28A MRPS18C ATXN10 ESRRG EPHB3

Decreased expression (246):
NFKBIA, BTN2A3P, SASH1, PLLP, MOSPD3, ASRGL1, MAP1LC3C, KCNIP2, CORT, KANK3, ZNF768, WIPI1, CLDN3, ATP5MC1, DHRS11, CHRNA10, TCAP, CYTH3, HEY2, ABCG4, TP53TG5, TPPP, IL22, PTGS1, SRI,
DNAH3, PDE9A, MYBPC3, GIT1, NPR1, UBE2S, POM121, TWF2, EPHA4, CAMLG, KIF3A, MYO15A, ZDHHC14, FAM182A, USP14, AVPI1, PCYT2, PKLR, PSMD13, HRH2, ISOC2, METRN, THEM6, MADCAM1, CHST12,
UEVLD, PAX2, MOAP1, CLSTN3, TJP3, PCDHB12, PLCH2, HNF4A, PRKCZ, APOBEC3F, ACTB, RDH8, KCNQ1DN, CHRNA2, SLC39A1, C8orf44, APC2, CYP2W1, NFAT5, ITPKC, ZNF124, SLC6A11, SOBP, CCDC69, GAMT,
CD1C, NSMF, EPN1, RND1, MYL3, AGAP2, EXD3, LDHC, ANKRD2, BAMBI, FMO2, OR10H1, TUBA4B, STX11, DSPP, HTR3A, GPX3, SEMA3B, GAREM1, GEMIN7, FOXJ1, NECAB3, GJA4, KIFC3, KCNA10,
SLC26A2, HIF3A, CRYGD, RPS6KA5, ARL4D, CHRNG, PPP4C, GIPC1, OSGIN1, IGF2-AS, PALLD, PCDHB6, DYNLL1, DKKL1, OVOL1, RAP2A, PDLIM2, SLC37A1, ATP7B, MPZL1, HPS1, RASSF7, ADRA2C, TGIF2, PEAK1,
TMPRSS5, TCF15, UBE2N, REM1, FOXO1, SPIB, CALML4, RIPK4, SCNN1A, BIN1, SPIDR, KLF4, POU2F2, RBM17, PAOX, POLL, BUD23, WNT2, MATN1, LSM7, DCUN1D2, MPI, MS4A1, MORN1, EVX1,
PRSS22, MAFF, RFX2, GPR37L1, PHF7, GJB1, LILRA3, RCC1, COPS8, TAP2, MGAT3, OCA2, LMTK1, TMEM160, CCDC85B, DSC2, PCBP3, IGSF9B, CNPY4, NOP14-AS1, FRMD4B, FAM131A, ITGB3, RGS6, ITGA2B,
FDFT1, ZNF205, MAPK9, UGCG, BARX2, PTGES2, TUBA8, USP20, TMEM40, RBBP8, PHKG2, AGPAT4, CSNK1G2, CDKN2D, USP8, C2CD2, NAT9, RAB32, MEOX1, RCN2, NTM, SIK1, GMCL1, CLBA1, GP1BB,
DAPK3, GUCA1B, MTF2, CSF3, SHCBP1L, SERPINB13, ZBTB16, TBX19, ALDH1A3, KCTD17, GOLGA7, TSR3, F2RL1, BCORL1, GUCY1B1, ADGRB1, IBA57, RAD9A, THTPA, RABAC1, ZNF593, RABL6, CLDN9, PIGZ, IFT54,
LRRC20, CCDC57, MKRN3, TSPY1, RPLP2, PHYHIP, IQCC, BTBD1, LIPE, PNPLA3, KCNQ3, CAMK1, AURKAIP1, PLEKHF1, RIPK2, HNF1B, ADCK2, SPAG8, DNAH7, IFNGR1, STK17A
